Genes Up-Regulated In Genes Changed In HDACi 106 Treated Vs Untreated Friedreich Ataxia Patient Blood Cells GSE30933
Mus musculus, Enrichr library HDSigDB Mouse 2021

Study: GSE30933
Set type: gene signatures collected for Huntington's disease research
Resource: https://www.hdinhd.org/

Genes (1329):
Fam241b, Pde5a, Cdk1, Tmem256, Bcorl1, Fam117a, Mast1, Pole2, Caprin2, Wdr59, Stk26, Mb21d2, Prxl2a, Foxa3, Il18r1, Ptger4, Swt1, Rnase4, Nfia, Trappc2b, Zdhhc19, Vipr1, Inava, Nipa1, Sarm1,
Nkd2, Snrk, Ppp2r2b, Gng8, Dennd5a, Stag3, Prkca, Jag2, Cd164, B4galt3, Akap17b, Trib3, Vcl, Mtcl3, Sox12, Camk2g, Dbndd1, Itgb1, Slc30a7, Ube2q2, Rai2, Socs1, Stmn1, Dnajc28, Wdr82,
Scamp5, Kif21a, Ccnd2, Llgl1, Apba2, Ptbp2, Metrn, Nkiras1, Cds1, Prkab2, Trmt10c, Fermt2, Zmym2, Gpr171, Stat1, Ankrd55, Nptx1, Ndrg3, Arl4a, Tnnt1, Gzma, Nudt10, Heca, Asap3, Snrpn,
Coro2a, Radx, Bach2, Cdc42ep5, Tdrd1, Farsb, Ergic1, Kctd20, P3h4, Ldhb, Lpin2, Strbp, Galk2, Zbtb21, Rab33b, Rap1b, Recql, Pth2, Tuft1, Cyp1b1, Plaat3, Cggbp1, Dclre1a, Hsdl2, Pcnp,
Nab1, Ywhaq, Rapgef3, Ncapg, Churc1, Rbm17, Nav1, Fyttd1, Mycbp2, Patj, Fbxo2, Nde1, Smarcd3, Nap1l1, Tiparp, Kif20a, Tsc22d3, Sptan1, Errfi1, Noa1, Ppa1, Mat2b, Rab3c, Rnf149, Gls,
Xpc, Nusap1, Depp1, Ccser2, Cd28, Tmem44, Irs1, Rraga, Cntnap1, Susd4, Nt5m, Jmjd1c, Rgs16, Cpt1c, Ctla4, Tmem14a, Gmfg, Ccr3, Rgs2, Lypd3, Ep400, Arih2, Cd55, Atg10, Dynlt3,
Zbtb16, Glo1, Septin4, Chd1, Rdh10, Irf4, Sp140, Tbl1xr1, Ggnbp2, Itga3, Ivns1abp, Gpr18, Elapor2, Myom1, Rgs17, Adrb2, Il3ra, Klf2, Mast4, Golph3l, Vcan, Ccdc69, Ovgp1, Mst1, Elovl4,
Sel1l3, Snx16, Cisd1, Helq, Gpr160, Birc3, Diaph1, Dennd2c, Pomgnt2, Slc25a4, Cxcr4, Rbm7, Mapre2, Hdgfl3, Enpp5, Marchf6, Thap11, Ring1, Tubg2, Nfx1, Synm, Sp3, Gpx3, Asb1, Ank3,
Gpc2, Slc4a8, C1rl, Ang6, Top2a, Tafa1, Gls2, Tmem109, Ptpn7, Wnt10b, Haus2, Grm2, Gne, Smg1, Kir3dl1, Galnt3, Ociad2, Ndrg1, Ankrd12, Marchf7, Tnfsf10, Cep70, Eef2, Fxn, Cdk2,
Slc38a1, Ocel1, Brwd1, Abca7, Cdc37l1, Chsy1, F11r, Mbnl1, Myl6b, Msmo1, Cd96, Lima1, Katnal1, Trpt1, Cklf, Ablim2, Zcchc7, Gadd45a, Mecp2, Polr3gl, Khdrbs1, Galr2, Meis3, Ssbp3, Prkcq,
Atg14, Trim44, Slc25a12, Pcyox1l, Nr3c2, B4galt4, Tubb2a, Sh2d1a, Ankmy2, Tap2, Rpa3, Syp, Amdhd1, Sh2d2a, Lpin1, Phlpp2, Tmem154, Capn5, Acat2, Plekha1, Dchs1, Svil, Tspan7, Gatad2b, Tubd1,
Ift25, Arhgap12, Usp15, Nedd4l, Lrrfip1, Syngr3, Slc9a8, Trnp1, Prepl, Hecw2, Plekhb1, Rnf213, Lysmd2, Trim38, Wbp4, Igsf9b, Hdac7, Mtmr6, Dnajb2, Dll1, Prune2, Pgap1, Myadm, Neto2, Lta4h,
Parp1, Dusp4, Spry1, Erh, Polr2a, Gspt2, Rplp1rt, Zhx3, Yeats2, Ltbp4, Rdh11, Asf1a, Fbxl16, Fzd3, Ahcyl1, Eml4, Tcfl5, Il2ra, Sem1, Mpzl1, Yes1, Ss18l1, Rsl24d1, Sall2, Tmub1,
Pwwp3a, Paip2, Lsmem1, Zc3hav1, Clcn3, Ahctf1, Etfrf1, Mturn, Sgce, Crbn, Alpi, Atp2b4, Jazf1, Xpnpep2, Pgbd1, Ptbp3, Tex14, Gmcl1, Rpl34, Foxo3, Hdac4, Tshz3, Prkcb, Aspm, Minpp1,
Exph5, Cd69, Rtn2, Gprasp3, Prkaa1, Prc1, Cenpv, Asb6, Lama5, Pim2, Mtfr1, Capn12, Hopx, Setd6, Morc4, Mdc1, Layn, Sorl1, Fez1, Dock3, Ap3m2, Stim2, Aftph, Pkn3, Purb,
Zbtb20, Tardbp, N4bp2l2, Smc3, Stat5b, Pcmt1, Pde7a, Kiss1r, Hsd17b6, Stambpl1, Rgs1, Aqp3, Icam2, Papolb, Fnbp1l, Scyl3, Ankdd1a, Fyn, Gabbr1, Atp8b2, Slc17a7, Pdgfrb, Tbc1d15, Gpd1l, Ppp1r13l,
Epdr1, Septin6, Rfc4, Actrt3, Trip10, Tmem74b, Arhgap32, Rims3, Eef1akmt1, Tmem200a, Gcat, Zdhhc9, Mtarc1, Plxdc1, Rundc3b, Bet1l, Sytl3, Bcl9, Wdr33, Hmmr, Isyna1, Itgb7, Dyrk1a, Ak3, Spats2,
Lef1, Ezh2, Cxcr1, Paqr8, Maoa, Rac2, Tnrc6a, Myl12b, Hltf, Gpr65, Sap18, Wac, Plekha4, S1pr1, Fli1, Fbln5, Adcy4, Cdc50b, Usp38, Ypel5, Setbp1, Cyp2u1, Fpr-rs7, Sh3yl1, Rps23,
Ccl5, Kbtbd3, Trib2, Ercc6l, Baz1a, Ipp, Col6a3, Tmem45b, Jsrp1, Cpox, Scaf4, Frmd6, Ckb, Angptl6, Ube2d3, Antxr2, Mfge8, Filip1l, Tpx2, Stk38l, Spon1, Dpysl4, Cyld, Arg2, Aim2,
Mef2d, Ica1l, Cnn3, Cxxc4, Il15, Slc22a17, Ccdc120, Blmh, Rem2, Tubb4a, Tuba4a, Rpap2, Ptges3, Grin3b, Tnf, L1cam, Plekhh2, Usp14, Tnfrsf18, Kbtbd11, Stap1, Itm2c, Klhdc1, Clhc1, Snap23,
Zbtb2, Rbbp4, Fam171a1, Nkrf, Sytl2, Itgam, Csnk1g3, Cpne3, Il18rap, Rsu1, Eno2, Cldn12, Asap1, Ppp4r4, Bcor, Eif5a2, Smyd3, Cep55, Itm2b, Yod1, Pacsin3, Nmb, Steap4, Sumo3, Phf13,
Dok4, Adnp2, Cbx7, Prrt3, Rala, St8sia1, Tra2b, Rhoc, Dusp8, Arap3, Vezf1, Cdkn1c, Klf12, Syne2, Itk, Slc25a37, Sbno2, Stk17b, Sapcd2, Lcor, H2az1, Pdcd4, Ttc3, Ndfip2, Chd9,
Rsbn1, Agtpbp1, Cic, Kif2c, Gipc1, Hspa2, Abhd18, Odad3, Iqcc, Itgb1bp1, Rsrp1, Gng2, Lrp10, Tubb3, Aldoc, Bcl6, Ttc39c, Hnrnpdl, Rbbp7, Prg4, Ppil3, Ndrg2, Prdm8, Suz12, Dock9,
Mtrr, Ppp1r16b, Ildr1, Gse1, Gpn2, Cpd, Tesl2, Plcl2, Fscn1, Matr3, Ap4b1, Septin2, Ahdc1, Asxl2, Rfesd, Tk1, Themis, Champ1, Nxnl1, Foxj3, Fam216a, Gfi1, Ppp2r3a, Fam43a, Hoxc4,
Rbm33, Bnipl, Utp3, Tmem145, Cubn, Ubr5, Igip, Pou2f1, Eci3, Trpc1, Nipbl, Sox8, Cxcr5, Ddit4, Dact1, Cpeb3, Nipsnap1, Pus3, Mims2, Pnma2, Nmrk1, Sp100, Itm2a, Fbxl14, Slc25a23,
Mex3b, Phf3, Psat1, Ddx24, Jarid2, Atp23, Ndc80, Smarca2, Dnhd1, Clic6, Ccdc66, Ppp1cc, Ofd1, Il2rb, Fxyd1, Myo9a, Kat6a, Dixdc1, Sbds, Dusp14, Wnt1, Tspyl2, Skap1, Camk2n1, Camta1,
Bex3, Slc25a51, Taf15, Kansl3, Adarb1, Gpc4, Psmb9, Icos, Fhod1, Cxadr, Pip4k2b, Mrpl49, Map4k5, Sesn1, Mamld1, Rnf145, Snai3, Rps6kb1, Phf21a, Pkia, Amz2, Msrb3, Tnfrsf10b, Clec12a, Nfil3,
Add1, Brms1l, Rab24, Akap7, Spink2, Klhl5, Ablim1, Abhd17b, Ptk2, Ccr7, Kif1a, Fgfrl1, Olr1, Pura, Tmem243, Bicral, Caly, Arid3b, Dnajc18, Ypel2, Mettl9, Rbfox2, Dlk2, Fut8, Rictor,
Rasgrp1, Pds5b, Tubb2b, Ipcef1, Tmem106c, H2bc6, Rybp, H2bc15, Agpat5, F12, Etfdh, Ube2c, Lnx2, Epb41l5, Rab2b, Pfn2, Mbp, Habp4, Nt5dc2, Lrrc20, Leprotl1, Lratd2, Mfsd11, Hook2, Pafah1b3,
Inpp4b, Dnaaf2, Btg1, Kank3, Prg2, Runx3, Atg5, Tnfrsf9, Tceal8, Yrdc, Gdpd3, Cr2, Rapgef6, Zfp2, Plcg1, Zdhhc23, Adcy3, Tomm20, Card10, Kmt2a, Ogt, Nrgn, Snx1, Perp, Extl2,
Crebrf, Efhb, Serpine2, Tcea3, Cyp2r1, Usp37, Arid5b, Sema4d, Marchf3, Ccnf, Mrps6, Khdc4, Nphp3, Kif2a, Cited4, Lbr, Rcor3, Osbpl8, Phtf2, Vamp5, Ano8, Map4k2, Herc1, Armcx2, Tex30,
Asprv1, Acvr1, Lyrm7, Uri1, Peli2, Prr7, Sit1, Ptch1, Pfkm, Apold1, Stard10, Lemd3, Ephb6, Hmgn1, Dek, Il18, Tgm2, Anapc16, Adtrp, Rnf157, Cblb, Crip2, Zfp90, Robo3, Paqr3,
Ubqlnl, P3h3, Cavin1, Dnajc30, Wdr54, Itgb1bp2, Prim1, Hoxb4, Adgra2, Stat4, Ddx50, Nckap1, Ints10, Septin3, Foxc1, Smap1, Bub1b, Uba6, Il1a, Tmem59l, Fgf9, Cgn, Susd3, Trappc8, Oxr1,
Cdr2l, Psip1, Eef1a2, Prdm1, Baiap2l1, Myom2, Dnajc12, Chd8, Srrm2, Fxyd7, Rpl37rt, Prr5l, Map3k5, Dnajc27, Gphn, Dpp4, Adprm, Npas1, Ckap2, Arl3, Fpr3, Elapor1, Vcf1, Ccna2, Txndc9,
Sema4f, Selenom, Sh2d4a, Uqcrh, Sgpp1, Efna1, Srpk1, Rrm1, Taf1d, Fance, F2rl1, Ppp2r2a, Npdc1, Gamt, Cxcr6, Bbx, Cmtm8, Bivm, Hapln4, Adgrl1, Npat, Serinc5, Cst6, Cenpm, Saraf,
Cnfn, Stk39, Myh10, Pja2, Tmcc2, Cytip, Cd70, Cyp1a1, Capza1, Ralgps1, Bicdl1, Sox4, Macf1, Pcgf2, Ceacam2, Polr2b, Slc5a8, Chd7, Cd5, Asns, Grpel2, Crygs, Poc1b, Bspry, Nfe2,
Smad3, F5, Anxa1, Dbn1, Insl3, Fam184a, Serpini1, Rwdd2a, Tlcd3b, Prkch, Lta, Nrtn, Tead2, Ppp1r2, H2bc12, Zbtb44, Coro6, Mfsd6, Trim9, Bcl2, L3mbtl3, Jakmip3, Zbtb24, Cadm4, Zfp14,
Lgals6, Mtmr11, Fgf11, Nek1, Hacd4, Tmem52b, Cnih4, Cxcr2, Pttg1, Ubald2, H2bc14, Brd4, Ccl22, Adam19, Ust, Phf20, Slamf1, Fhl1, Eml2, Ptpn13, Tent4a, Acyp1, Zfp36l1, Secisbp2, Cbx6,
Slc35a1, Auh, Rnf144a, Ckap2l, Golm2, Rab11fip5, Mapre3, Atp7b, Gorasp2, Scarf2, Mpzl2, Rps6ka5, Satb2, Peli1, Uap1, Gprin3, Nck2, Ss18l2, Amot, Poglut2, Clk1, Pkd2, Mesp1, Slc44a1, Lyst,
Nktr, Spsb1, Cdk6, Cd33, Tspan5, Klrg1, Tshz2, Clic5, Arhgef10, Nin, Tnfsf4, Sh3bgrl2, Axin2, Naa16, Exo1, Upk1a, Gmnn, Tmem245, Hivep2, Cldnd1, Aurkb, Zbtb33, Nfkbiz, Kdsr, Spin4,
Sfxn1, Nabp1, Sirpa, Med23, Cdca7l, Nipal3, Tbpl1, Tbl1x, Clec5a, Atp1b2, Ptprk, Adamtsl5, Dgkd, Foxd2, Eif4enif1, Hipk2, Ccnb1ip1, Slc7a6, Epha1, Cyp1a2, Smad5, Rab3ip, Reep5, Galm, Lzts3,
Polb, Nsl1, Hpcal4, Eomes, Dtl, Slco4c1, Ppfibp1, Srebf1, Proser1, Nfix, Thap12, Plac8, Il12rb2, Tnip3, Fam222b, Ahr, Dll3, Sucnr1, Slc27a2, Magt1, Fbxo33, Nlgn2, Mllt11, Fsip1, Ptgs1,
Dlgap5, Trim7, Efhd1, Ralgapa1, Drc4, Fxyd2, Tcea2, Myo1d, Fbxo34, Hdac1, Mindy1, Mrtfb, Hsf2, Coq3, Nrm, Pigx, Elovl5, Nbea, Vamp4, Foxo1, Col9a2, Erp27, Garre1, Nae1, Tnfsf9,
Pcna, Fam181b, Ppfia3, Lpp, H2bc21, Ccdc91, Tjp3, Adamts6, Rpp25, Itpr1, Taf9b, Synj2, Golga7b, Polg2, Lrg1, Cdkn3, Crispld2, Tm7sf2, Cep95, Trappc10, Mcm8, Sar1a, Marcksl1, Sacm1l, Ncoa7,
Lrrc1, Rpl27a, Ifng, Rell2, Syt11, Pros1, Cd44, Pcsk5, Zdhhc11, Laptm4b, Actr6, Phip, Abca3, Pnn, Slc16a11, Vamp1, Cib2, Mrgbp, Rundc3a, Gbp5, Hddc3, Slc26a6, Flnb, Timd4, Rexo5,
Clasp1, Septin7, Palld, Rps18, Adamts4, Niban1, Gpat3, Lag3, Alcam, Asphd2, Armc1, Tent5c, Gbp2b, Pias3, Fbxo44, Anxa11, Yap1, Ikzf4, Prkra, Samd14, Mcoln2, Myb, Plag1, Mnat1, Rfx7,
Ptger2, Tecpr1, Zscan18, Irf1, Add3, Fbln7, Tlk1, Rhobtb3, Tpst1, Rab3gap1, Mtf2, Vps36, Cep83, Stx1a, Coq10a, Srxn1, Stpg1, Nrxn2, Wdr26, Trim13, Nup160, Igfbp3, Ggh, Plekha5, Phldb1,
L2hgdh, Ccnb2, Polr3b, Net1, Lmcd1, Ncoa3, Cercam, Mob3b, Ppp1r12c, Fsd1, Nlrp12, Slc16a10, Cdcp1, Sp4, Prrt2, Fam50b, Mmrn1, Yipf5, Slc2a3, Lrrn3, Bmerb1, Nt5dc1, Pik3r1, Dock10, Ptpn22,
Arhgap15, Pou4f1, Ado, Gdpd5, Lrrc8c, Smpdl3b, Lrig1, Rexo2, Sec62, Pcsk1n, Fkbp5, Syngr1, Cdt1, Parp2, Fbxo32, Pdzd4, Trim69, Ppm1n, Pgm2l1, Fam107b, Qpct, Pim1, Smndc1, Lmod3, Slain1,
Mt3, Mfhas1, Orc3, Bag3, Tspan9, Mier1, Hip1r, Hsd17b7, Nfe2l3, Rai1, Gypc, Atp6v1e2, Phf12, Tmem169, Pcmtd1, Denr, Cyfip2, Ctnnal1, Dtx1, Eif4a2, Asb3, Ypel4, Rbm11, Ecrg4, Nop58,
Tm2d3, Sting1, Zmat3, Plekhh3, Ldlr, Atp6v0e2, Enpp4, Map3k9, Sv2a, Usp47, Gna11, Rps6ka3, Pfkp, Ryk, Pilrb2, Klhl24, Cdc7, Sertad2, Apod, Cep350, Msh6, Septin11, Gprasp2, Acta2, Optn,
Apaf1, Dyrk3, Ica1, Fam117b, Speg, Ermp1, Cldn7, Mxra7, Smc1a, Ccnd1, Hoxb7, Mkln1, Slc38a2, Sirt4, Papola, Reck, Fyco1, Rftn1, Epg5, Pmch, Mxd1, Flywch1, Tspan2, Tyms, Prune1,
Hyal3, Dtnbp1, Trim46, Jund, Fam13b, Immt, Usp49, Dennd6a, Cebpz, Serbp1, Csnk1e, Map3k7cl, Tgfbr3, Smagp, Il7r, Cerk, Acsl4, Mmp7, Myh9, Nectin3, Shisa2, Trim33, Ptma, Irf6, Ccna1,
Tut4, Csrnp2, Gna13, Malt1
